Gene set: GSE174498,GSE174500 3 V 7 ASPARAGINASE HUMAN
Species: Homo sapiens
Database: Enrichr library RummaGEO DrugPerturbations 2025
Study: GSE174498, GSE174500
Set type: genes differentially expressed after treatment with a drug or compound
Resource: https://rummageo.com/

Up-regulated or higher (1037):
AARS1, AASS, ABAT, ABCA1, ABCA5, ABCB4, ABCB6, ABCD2, ABHD4, ACAA2, ACSM4, ACTN4, ACTR8, ADAMTS15, ADAMTS3, ADAMTS9, ADARB1, ADCY1, ADCY6, ADCY9, ADD2, ADGRF1, ADGRG5, ADGRL1, ADI1,
ADPRHL1, ADRB1, AEBP1, AFAP1, AFDN, AFG1L, AGAP1, AHDC1, AIRIM, AK1, AK4, AKAP1, AKAP12, AKAP9, AKIRIN1, AKR1B1, ALDH1A3, ALDH3A2, ALDH4A1, ALG11, ALS2CL, AMMECR1, AMMECR1L, AMOT, AMOTL1,
ANK1, ANKLE1, ANKRD33B, ANKS1A, ANPEP, APBB2, APCDD1, APOBEC3C, APOBEC3G, APP, ARF3, ARHGAP25, ARHGAP42, ARHGAP44, ARHGAP6, ARHGAP9, ARL16, ARL4D, ARMH4, ARPC5L, ARRB1, ARRDC2, ARRDC4, ARSD, ARVCF,
ASAP1, ASAP2, ASAP3, ASCC2, ASL, ASNS, ASS1, ATF5, ATF7IP2, ATP10D, ATP11A, ATP13A2, ATP2B1, ATP6V1C2, ATP8A1, ATP8B2, ATRNL1, AUTS2, AVPI1, B3GALNT2, B4GALNT3, B4GALT1, B4GALT7, BACE2, BCAR3,
BCAS4, BCL2, BCL2L2, BEND4, BLK, BLNK, BLVRB, BMF, BMPR2, BOD1, BORCS8, BTG1, BTK, BTNL9, C11orf24, C14orf132, C19orf25, C1orf74, C3orf52, C7orf57, CA10, CA2, CACHD1, CACNB4, CALD1,
CAMSAP2, CAPN13, CAPN3, CAPSL, CARS1, CBR1, CBX4, CBX6, CCDC106, CCDC154, CCDC187, CCDC50, CCDC51, CCDC69, CCDC87, CCNJL, CCNO, CD163L1, CD180, CD19, CD22, CD24, CD274, CD300LF, CD33,
CD48, CD55, CD72, CD74, CD79A, CD79B, CD86, CD9, CDC37L1, CDC42BPA, CDC42BPB, CDIP1, CDK14, CDK20, CDPF1, CDYL, CEACAM21, CECR2, CERS6, CETP, CFAP410, CFAP73, CHD6, CHD9, CHML,
CHRFAM7A, CHRNA1, CHST15, CHST7, CIAO3, CIITA, CILK1, CLCN5, CLDN12, CLEC14A, CLEC20A, CLEC2D, CLIP2, CLK4, CLSTN1, CLTB, CLTC, CLTCL1, CMTM7, CMTM8, CNTN2, COBL, COL27A1, COL9A3, COLEC11,
COLGALT2, COPZ2, COQ10A, COQ2, CORO2B, CPAMD8, CPEB4, CPLANE2, CPM, CPNE2, CPXM2, CREG1, CRIM1, CRMP1, CRTAC1, CSF2RB, CSMD1, CSRNP3, CSRP2, CTBP2, CTNS, CTSB, CTSO, CTSS, CUEDC1,
CYB5A, CYBA, CYP2R1, CYRIA, CYTH3, CYTIP, CYTL1, DAAM1, DACT1, DAGLB, DAZ3, DAZ4, DBT, DCLK2, DDIT3, DDIT4L, DDR1, DDX3Y, DDX49, DECR2, DENND5A, DENND5B, DERL3, DGAT2, DGCR8,
DGKD, DHX32, DHX37, DIP2C, DLX1, DNAJC11, DNAJC12, DNAJC6, DOK3, DOK7, DRAM1, DTX1, DUSP12, DUSP15, DUSP22, E2F3, EBF1, ECI1, EDA, EDEM1, EEF2, EGFL7, EHD4, EIF1AY, EIF2AK3,
ELF4, ELOVL2, EMC10, EMP2, ENAH, ENC1, ENOX1, ENPP2, ENPP7, ENTPD1, EPB41L1, EPB41L5, EPHB4, ERMP1, ERO1B, ESAM, ESR1, ETV3, EVC2, EVI5, EXD3, EYA4, F2RL3, FA2H, FAF2,
FAIM, FAM107B, FAM163B, FAM171A1, FAM20C, FAM234A, FAM234B, FAM241A, FAM43A, FAM43B, FAN1, FANCE, FBXO10, FBXO16, FCGR2A, FCRLA, FCRLB, FERMT3, FGD4, FITM2, FLT3, FMNL2, FMNL3, FMOD, FOXD4,
FOXL1, FOXO1, FOXO6, FPGS, FPGT-TNNI3K, FRMD4B, FRY, FSTL4, FTCDNL1, FUOM, FZD2, FZD5, FZD9, GAB2, GAB3, GADD45A, GALNT14, GATM, GBP4, GCA, GCNA, GCNT1, GCSAM, GDF11, GEN1,
GFOD1, GFRA1, GGA2, GJA5, GLDC, GLI2, GMPR, GNAI1, GNG7, GOLIM4, GOLM1, GPD1, GPD1L, GPER1, GPIHBP1, GPM6B, GPR143, GPR155, GPR161, GPR176, GPR18, GPRIN1, GPSM1, GPT2, GRAMD1B,
GRAP, GRB10, GREB1, GRID2IP, GRN, GSN, GSTM1, GTF2IRD2B, GTPBP3, GUCY1A1, GUCY2C, GYPE, GZMK, H3Y2, HABP4, HBEGF, HCFC2, HCK, HDAC5, HDAC9, HDDC2, HELB, HELQ, HEXIM2, HEY2,
HFM1, HHAT, HINFP, HIP1, HIVEP3, HLA-DMA, HLA-DMB, HLA-DOA, HLA-DPA1, HLA-DQB2, HLA-DRA, HLA-DRB1, HLA-DRB3, HOXD12, HPS4, HPS5, HPSE2, HRK, HRNR, HS1BP3, HS3ST3A1, HS3ST3B1, HSPB1, HSPBAP1, HTR3A,
HVCN1, ICAM1, ICMT, ICOSLG, ID2, ID4, IFI30, IFIT3, IFNLR1, IGF1R, IGF2BP3, IGFLR1, IGLL1, IGSF3, IL17RB, IL17RC, IL1B, IL6ST, IL7R, INHBE, INKA1, INKA2, INO80C, INSR, IPCEF1,
IPO13, IQCE, IRF2BP2, IRF4, IRF7, IRGQ, IRS1, IRS2, IRX1, ISM1, ITIH3, JCHAIN, JDP2, JUP, KANK2, KAZALD1, KCNA5, KCNH8, KCNMB3, KCNQ5, KCNS3, KDM1B, KDM4A, KIAA0040, KIAA1549,
KIF13A, KIF16B, KIF26A, KLF3, KLF9, KLHDC7A, KLHL14, KLHL18, KLHL2, KLHL21, KLRF2, KLRK1, KRTAP5-3, LACC1, LAMB4, LAMC1, LAMP1, LAPTM4B, LARGE1, LATS2, LCN6, LCN8, LDLRAD3, LDLRAP1, LENG9,
LGR5, LGR6, LHFPL6, LILRA2, LILRA4, LIMCH1, LITAF, LMAN2, LMO4, LOC102724428, LOC102724560, LPAR5, LPIN2, LRGUK, LRIG1, LRP3, LRP6, LRRC14B, LRRC8C, LTBP4, LY86, LYN, LYZ, LZTS2, MACC1,
MAD1L1, MAFG, MAML1, MAML2, MAP3K5, MAPK12, MAPK13, MARCHF3, MARK1, MARVELD1, MBNL2, MBOAT2, MCAM, MCF2L2, MCTP2, MCU, MDK, MDM2, MED13, MEF2A, MEF2C, MEIS2, MERTK, METAP2, MFSD12,
MGAT4B, MGAT5, MGST3, MIIP, MILR1, MLH1, MMP12, MMP14, MOB3B, MPP2, MPP7, MPPED2, MRAP2, MS4A1, MSL3, MSR1, MSX1, MT1F, MT1G, MT1H, MT1X, MTCL1, MTERF2, MTHFD2, MYBPC2,
MYBPH, MYLIP, MYLK, MYO10, MYO18A, MYO18B, MYO1B, MYO1D, MYO5C, N4BP3, NAAA, NAALADL2, NADK, NANOS2, NAV1, NBPF14, NCEH1, NCF2, NCF4, NCOA7, NCOR2, NDST1, NEIL2, NEK6, NEURL4,
NFIA, NFIX, NFRKB, NFYA, NHLRC1, NHSL1, NIBAN3, NIPAL2, NKAIN4, NOCT, NOL4, NOL9, NOMO3, NPAS2, NPHP4, NPL, NPY, NR3C2, NRGN, NRXN3, NSD1, NSG1, NSG2, NSMF, NUDT11,
NUDT14, NUDT16, NUDT4B, NUPR2, NXN, NYNRIN, OAT, OFD1, OGFRL1, OIT3, ONECUT1, OR13A1, OR2B6, ORAI3, OTP, PACSIN3, PALD1, PAOX, PARP1, PARP15, PAX5, PCBP4, PCDHGA5, PCDHGC3, PCK2,
PCOLCE2, PCYT1A, PDGFA, PDGFRA, PDGFRB, PDLIM1, PDZRN4, PELI1, PER2, PERCC1, PEX16, PFKL, PFKM, PGBD5, PHACTR1, PHACTR3, PHLDA1, PHLDB2, PHLPP1, PHTF1, PHYHD1, PI4K2A, PIGU, PIK3AP1, PIK3C2B,
PIK3CG, PIK3R1, PKIG, PKN3, PKNOX2, PLA2G2C, PLCG2, PLD4, PLEKHA6, PLEKHG4B, PLXNC1, PMEPA1, PNOC, PODXL, POLM, POLR2J3, POMZP3, POPDC1, POU3F3, PPEF1, PPFIBP1, PPFIBP2, PPP1R18, PPP1R3F, PRAG1,
PRCP, PRDM10, PRDM11, PRELID1, PRELID2, PRELID3A, PREX1, PRG2, PRICKLE1, PRKAR2A, PRKAR2B, PRKCA, PRKCZ, PRKD2, PROB1, PROC, PROK1, PRSS50, PRUNE2, PRXL2C, PSAT1, PSD3, PTCRA, PTEN, PTGER2,
PTGFRN, PTK2, PTK2B, PTP4A3, PTPRJ, PTPRS, PXDN, PXMP2, PYCR1, QRICH2, QRSL1, RAB2B, RAB30, RAB3GAP1, RABEP2, RACK1, RAG2, RAI14, RALB, RAPGEF2, RARA, RASAL2, RASD1, RASSF10, RAVER2,
RBP1, RCAN2, RCSD1, REEP5, REP15, RERE, RETREG1, REV3L, RGS16, RGS9BP, RHOB, RHOBTB1, RIBC2, RIC1, RIMBP2, RIMS3, RIPK2, RMND5B, RNASE6, RNASEL, RNF130, RNF144B, RNF34, RNF41, RNFT1,
RORA, RP1L1, RPS4Y1, RPUSD4, RRAS2, RRP12, RSRP1, RTKN, RUBCNL, RUSC2, S100A1, S100A13, SAMD4A, SAMHD1, SATB2, SBNO2, SCAND3, SCARB1, SCARB2, SCML1, SCML4, SCPEP1, SCRIB, SELENOI, SEMA6C,
SEPSECS, SEPTIN11, SERPINH1, SERTAD3, SESN2, SESN3, SETD7, SETDB1, SFMBT2, SFR1, SGPL1, SH2D4B, SH3RF1, SHMT2, SIDT2, SIN3B, SIPA1L2, SLC12A6, SLC12A9, SLC1A2, SLC1A5, SLC25A13, SLC25A21, SLC25A30, SLC25A43,
SLC2A11, SLC2A5, SLC35B3, SLC35C1, SLC35D1, SLC35D4, SLC36A1, SLC39A14, SLC3A2, SLC41A1, SLC43A1, SLC52A2, SLC5A9, SLC66A2, SLC6A9, SLC7A5, SLC7A8, SLC8A1, SLC9A9, SLC9C2, SLCO5A1, SMAD1, SMAD9, SMARCA2, SMC1B,
SMC6, SNTB1, SNX22, SOCS2, SORBS1, SORL1, SOX7, SPATC1, SPATS2L, SPECC1, SPI1, SPIB, SPINK4, SPRED1, SPRY2, SPRYD7, SRRD, SRSF8, STAC3, STAP1, STARD10, STARD13, STC2, STIM2, STK32B,
STRIP1, STX3, STX7, SUSD6, SWAP70, SYK, SYNE3, SYVN1, TADA2B, TAFA5, TASL, TBC1D14, TBC1D16, TBC1D24, TBC1D3K, TBC1D7, TBC1D8, TBC1D9B, TBK1, TBL1X, TBL1Y, TCERG1L, TCF7L2, TCL1A, TEAD4,
TEKT5, TENM4, TENT5B, TFEB, TGFBR2, TGIF1, THOC3, THSD1, TIFAB, TIMM44, TLR1, TLR10, TLR4, TMCC3, TMCO4, TMEM132A, TMEM17, TMEM181, TMEM220, TMEM221, TMEM268, TMEM273, TMEM62, TMIE, TMPRSS4,
TMSB4Y, TNFRSF10B, TNFRSF13C, TNFSF4, TNFSF9, TOB2, TOR4A, TP53BP2, TP53I11, TPD52, TPMT, TPST1, TRABD, TRAF3IP2, TRAK1, TREML4, TRIB1, TRIB3, TRIM38, TRIM45, TRIM52, TRIM6-TRIM34, TRIO, TRIP6, TRPM2,
TRPS1, TRPV1, TSPAN14, TSPAN33, TSPAN8, TSTD1, TTC7A, TTPAL, TTR, TUBA8, TUBE1, TXLNB, TYRO3, TYW1B, UACA, UBE2D4, UBXN10, UBXN8, UHRF2, ULBP2, ULBP3, ULK2, ULK4, UNC13B, UNC93B1,
USP40, USP43, USP48, USP9Y, UTRN, UTY, VCL, VLDLR, VMO1, VPREB1, VPREB3, VPS18, VSIG2, WARS1, WASF1, WASHC4, WDFY4, WDR18, WDR72, WIPF1, WWC3, XBP1, XKR6, XYLT1, YPEL2,
ZACN, ZBED1, ZBTB17, ZBTB40, ZBTB47, ZBTB48, ZBTB7B, ZC3H12D, ZCCHC14, ZCCHC24, ZCCHC7, ZEB2, ZFHX3, ZFP36L1, ZFP62, ZFTA, ZFY, ZHX2, ZKSCAN3, ZNF185, ZNF296, ZNF324B, ZNF346, ZNF442, ZNF48,
ZNF490, ZNF516, ZNF555, ZNF57, ZNF572, ZNF608, ZNF618, ZNF619, ZNF717, ZNF783, ZNG1A, ZSWIM5

Down-regulated or lower (591):
ABCB1, ABI2, ABLIM1, ABR, ABTB3, ACAP1, ACKR3, ACVR2B, ADA, ADAM33, AGAP2, AIF1L, AIG1, AKAP5, AKR1C1, AKR1C3, AKT1, AKT3, ALCAM, ALDH1A2, ALDH2, AMIGO2, AMPD3, ANGPT1, ANKEF1,
ANXA1, APBB1, APPL2, AQP3, ARG2, ARHGAP21, ARHGAP26, ARHGEF12, ARHGEF3, ARL4C, ARMCX1, ARMH1, ASCL2, ASPH, ASRGL1, ATP2B4, ATP8A2, ATPAF1, B4GALNT4, B4GALT6, BCHE, BCL11B, BCL2L1, BEX2, BEX3,
BEX4, BHLHE40, BIN1, BIN2, BIRC3, C14orf39, C1orf216, C2CD4C, C8orf82, C8orf88, CARD11, CARMIL2, CBX1, CCDC71, CCDC92, CCR7, CCR8, CD1B, CD1C, CD1D, CD1E, CD2, CD247, CD28, CD300A,
CD3E, CD44, CD5, CD7, CD93, CD96, CD99, CDH2, CDH23, CDH4, CDHR1, CELSR3, CEP85L, CFP, CHD6, CHPF, CHRM3, CHRNA3, CHRNA6, CIB2, CLIP4, CMTM3, CNN2, CNTLN, COBLL1,
COL18A1, CORO1B, CORO2A, CPVL, CRTC3, CSF1, CTDSPL, CTSH, CTSW, CXCL3, CXorf49B, CXXC4, CYP19A1, CYP2U1, CYSTM1, CYTH4, D2HGDH, DACH1, DAPK1, DEF8, DENND1B, DENND1C, DENND2D, DGKG, DHCR24,
DNAAF3, DOCK2, DOCK8, DPYD, DRC4, DSG2, DTX3, DYNC2H1, DYNC2I2, ECE1, ECHDC1, ECRG4, EEPD1, ELOVL4, EMID1, ENPP4, EOMES, EPHB6, EPHX2, ETV6, EVL, EXD2, EXT1, FAM169A, FAM89A,
FASN, FAT1, FBLN2, FBLN5, FBXO21, FBXO25, FCGBP, FECH, FNDC10, FOCAD, FSBP, FSCN1, FSTL1, FUT4, FUZ, FYB1, FYCO1, FZD6, GALNT6, GAS2L1, GATA2, GCHFR, GDAP1, GDF10, GFI1,
GIMAP1, GIMAP5, GJC2, GLB1L2, GLMP, GMNN, GNAQ, GNPDA1, GOLGA8N, GOLGA8O, GPC3, GPR150, GPR162, GPR174, GPR65, GPR68, GRAP2, GRK3, GSE1, GSPT2, GSTK1, GTSF1, GUCY2D, GXYLT1, GXYLT2,
GYG2, GZMM, H2AJ, H2BC4, H4C15, HACD4, HDAC4, HES4, HNRNPLL, HS3ST4, IAH1, ICAM3, ICOS, IFFO2, IFT172, IL17RA, IL2RG, ILDR2, IQCJ-SCHIP1, IQGAP2, IRGM, ISYNA1, ITGA3, ITGAL, ITGB2,
ITK, ITM2A, ITPKB, ITPR2, JADE2, JCAD, JPH1, KCNA3, KCNK1, KCNK5, KCNMB4, KCTD1, KIAA0408, KIR3DL2, KIRREL1, KLC1, KLF13, KLHL9, KRT73, L1CAM, LAG3, LAMP3, LASP1, LAX1, LCK,
LCP2, LCT, LGALS9, LIME1, LIMS2, LIN28B, LRRC10B, LRRC61, LRRN1, LRRTM1, LTB, LTBP1, LY6H, LY75-CD302, LZTFL1, LZTS1, MAB21L1, MAGED4, MAP10, MAP9, MAPK11, MARCKS, MCHR1, MED12L, MFSD6,
MICAL2, MICU3, MNX1, MRC2, MSH2, MSL3B, MTA3, MTCL3, MTMR9, MTSS2, MTX3, MVB12B, MX2, MYH10, MYO1F, MYO1G, NALF2, NAP1L3, NCAPG, NCKAP1, NDFIP2, NDN, NDST3, NETO1, NFATC1,
NHERF1, NIBAN1, NIBAN2, NICOL1, NINJ2, NINL, NKD2, NKX2-5, NLRC3, NOTCH3, NOTUM, NPEPL1, NQO2, NRROS, NRXN2, NUP62CL, OAS3, OCIAD2, OGDHL, OGN, OSBP2, OSBPL5, OTUD7B, P2RY1, PABPC4L,
PACS2, PAGE5, PALLD, PALM2AKAP2, PARD6B, PARP8, PARVG, PAX9, PBDC1, PCBP3, PCNX2, PCNX4, PDE10A, PDE3B, PDK3, PDLIM2, PECAM1, PELI2, PEX5L, PGAP1, PGPEP1, PHF2, PHKA1, PIEZO1, PIK3R5,
PIP4K2C, PIP4P2, PITPNM1, PITX2, PLCB1, PLCB2, PLCG1, PLCH1, PLCL1, PLEKHA5, PLEKHA7, PLEKHG1, PML, PNMA2, POGLUT2, POGLUT3, POLL, PPP1R13B, PPP1R1C, PRDM8, PRKACB, PRKCB, PRKCH, PRKCQ, PRR33,
PRTFDC1, PSMA8, PSTPIP2, PTPN13, PTPN22, PTPN3, PTPRC, PTPRD, PTPRF, PYHIN1, PYROXD1, RAB11FIP1, RAB15, RAB32, RAB3D, RAB44, RAET1E, RASGRP1, RASSF3, RASSF8, RBCK1, RBMS1, REC8, REG4, RFLNB,
RGCC, RGMA, RGPD1, RGS1, RHBDL3, RHOF, RHOG, RHOU, RIMS2, RIN3, RIPK3, RNF144A, ROBO3, RORC, RPSA2, RTL6, RTL8A, RTL8C, S100A11, S1PR1, SAMSN1, SATB1, SBK1, SCN2A, SCN3A,
SCRN1, SDR42E1, SELL, SELPLG, SEMA7A, SEPSECS, SEPTIN1, SERPINB1, SFI1, SH2D1A, SH3GL3, SH3TC1, SIGLEC12, SIVA1, SIX6, SLA2, SLAMF6, SLC12A7, SLC16A9, SLC18A2, SLC19A2, SLC1A7, SLC35G2, SLC36A4, SLC40A1,
SLC4A8, SLC6A20, SLC7A3, SLC8B1, SLFN5, SLIT3, SMARCA1, SMOX, SMPD3, SNX10, SNX20, SPINT2, SPNS1, SPNS3, SPOCK2, SPON2, SPRY1, SPSB4, SRC, SSBP3, SSBP4, ST3GAL5, ST6GALNAC3, STAT5A, STAT5B,
STIM1, STMN3, STXBP5, STXBP5L, STYK1, SUCLG2, SV2A, SYNGR1, SYNJ2, TAL1, TAMALIN, TARP, TBC1D10A, TBC1D10C, TBXAS1, TCF20, TCF7, TENM1, TES, TESC, TESPA1, TEX30, TFDP1, TFDP2, TFPI,
TIGD2, TLE3, TMC8, TMED8, TMEM198, TMEM216, TMEM229B, TMEM26, TMEM44, TMIGD2, TMSB15B, TNF, TNFAIP2, TNFSF10, TNFSF8, TNIK, TOX, TRAF3IP3, TRAM1L1, TRAM2, TRAT1, TRIM47, TRIM59, TRPV2, TSHR,
TSNARE1, TSPAN2, TSPAN5, TTC24, TTC38, TUBAL3, TUBB3, TUBG2, TUSC3, UNC5C, VAT1, VAV2, VPS26B, VSIR, VWDE, WDFY3, WDR17, YBX2, YIPF6, YOD1, ZBTB20, ZBTB42, ZC2HC1A, ZDHHC21, ZEB1,
ZFP28, ZG16B, ZIK1, ZIM3, ZNF141, ZNF155, ZNF197, ZNF222, ZNF239, ZNF256, ZNF320, ZNF347, ZNF35, ZNF43, ZNF470, ZNF486, ZNF496, ZNF512B, ZNF521, ZNF528, ZNF530, ZNF568, ZNF570, ZNF578, ZNF585A,
ZNF595, ZNF607, ZNF649, ZNF665, ZNF711, ZNF718, ZNF726, ZNF75A, ZNF790, ZNF808, ZNF841, ZNF850, ZNF880, ZNF90, ZNRF1, ZSCAN9
